Genes Changed In Vehicle Treated Vs Untreated Friedreich Ataxia Carrier Blood Cells GSE30933
Homo sapiens, Enrichr library HDSigDB Human 2021

Study: GSE30933
Set type: gene signatures collected for Huntington's disease research
Resource: https://www.hdinhd.org/

Genes (37):
- RAPGEF1 (Rap guanine nucleotide exchange factor 1)
- ITPR1 (inositol 1,4,5-trisphosphate receptor type 1)
- DNAJB2 (DnaJ heat shock protein family (Hsp40) member B2)
- TPTE (transmembrane phosphatase with tensin homology)
- DCUN1D1 (defective in cullin neddylation 1 domain containing 1)
- OR6F1 (olfactory receptor family 6 subfamily F member 1)
- KMT5C (lysine methyltransferase 5C)
- RNF123 (ring finger protein 123)
- AMY1B (amylase alpha 1B)
- INO80D (INO80 complex subunit D)
- SLC25A40 (solute carrier family 25 member 40)
- CPLX3 (complexin 3)
- LZTR1 (leucine zipper like post translational regulator 1)
- MAPK1 (mitogen-activated protein kinase 1)
- SPIN1 (spindlin 1)
- RPRML (reprimo like)
- MAP4 (microtubule associated protein 4)
- LYPLA1 (lysophospholipase 1)
- ASCL4 (achaete-scute family bHLH transcription factor 4)
- BPNT1 (3'(2'), 5'-bisphosphate nucleotidase 1)
- SAXO5 (stabilizer of axonemal microtubules 5)
- NADSYN1 (NAD synthetase 1)
- WDFY3 (WD repeat and FYVE domain containing 3)
- AMY2A (amylase alpha 2A)
- AMY1A (amylase alpha 1A)
- ADNP (activity dependent neuroprotector homeobox)
- RAB24 (RAB24, member RAS oncogene family)
- AMY1C (amylase alpha 1C)
- PABPC1L2B (poly(A) binding protein cytoplasmic 1 like 2B)
- UBE2D2 (ubiquitin conjugating enzyme E2 D2)
- PCGF6 (polycomb group ring finger 6)
- TMEM175 (transmembrane protein 175)
- RPS6KA3 (ribosomal protein S6 kinase A3)
- TPTE2 (transmembrane phosphoinositide 3-phosphatase and tensin homolog 2)
- AMY2B (amylase alpha 2B)
- PPDPF (pancreatic progenitor cell differentiation and proliferation factor)
- IL36RN (interleukin 36 receptor antagonist)
